Organism: Homo sapiens
Source: Enrichr library LINCS L1000 Chem Pert Consensus Sigs
Set type: genes differentially expressed after treatment with a drug or compound
Resource: https://maayanlab.cloud/sigcom-lincs/#/Download

Up-regulated or higher (245):
LASP1, CSF2RB, RPS5, CTTN, ERAP2, KMO, CXCL12, GGH, RCAN1, HBEGF, LEF1, ANAPC13, NXT1, ID3, ACTA2, SERPINB2, MDK, CD40, SPTSSA, ANXA1, RRS1, RNASE2, FEZ1, TYMS, RFC5,
KRT10, SERPINE2, SNRPG, P4HA1, CCL4, B2M, NUSAP1, GTF2H5, CHEK1, GBE1, HBB, CLCA4, GNAS, MMP12, PLBD1, IL2RG, TIMM9, GATM, NREP, CX3CL1, OLFML3, TCN1, PADI2, EIF4E2, THBS1,
MMP1, CCL5, PEG3, CUEDC1, CNIH1, CLC, AK4, GNG7, MID1, G0S2, ANP32B, NME1, AHSG, SRGN, ITK, SGCB, SLC4A1, RNASE6, TMEM9B, CCND2, CCNB1IP1, SNCA, ARHGAP26, GTPBP8, LCP1,
HSD11B2, GZMB, ACAT2, SUMO3, ALOX5, IL1RN, ACYP2, ANXA5, ACTG2, AOC1, CRELD2, KRT5, IFI44L, ADORA2B, SNAI2, SLC5A6, CEACAM7, UPK1B, MYL12A, CCND1, SLC2A3, CHFR, GBP1, CA2, TSPAN7,
PCLAF, GNG4, LYZ, BATF, MARCKS, DKK1, BEX1, APOC2, CXCL8, HCK, CORO2B, CSTA, IFITM1, CXCL2, RAB33A, STK10, S100A8, ECM1, GMFG, MGAM, CLEC11A, PIGP, PGAM1, SMAD1, CEACAM1,
SALL1, GPX2, AP1S2, GSTO1, CYTL1, LIF, UGT2B17, ATP1B3, MARCKSL1, CD83, ARHGDIB, S100A10, UQCRH, CD48, GNG5, TSPAN4, SNAP25, CLCA1, LRRC17, GATA2, RASGRP1, KRT13, SCO2, VEGFA, MRPS16,
NME4, ISG15, PRNP, LRRN3, UBE2E1, CXCL10, DEFA5, ADM, TCEAL9, ARMCX6, GINS2, GRB7, CD8A, MPZL2, DNAJC9, VSNL1, MSX1, RGS10, GPER1, THOC7, PSMB9, FAM162A, SLC37A4, LEFTY1, OAS1,
SPRR3, PCNA, ENOPH1, ABCC5, PHLDA1, SH3BGRL, PRB3, ZBTB38, NRN1, TIAM1, RWDD1, S100A9, CD96, PLPBP, SNX5, GJA1, GINS1, CALB2, PPARG, MKNK2, MX1, GNA15, ZIC1, CREB3L1, CAMK2N1,
IFT20, POU4F1, RPS4Y1, PLGRKT, SFN, PDGFA, AP3S1, ADAM19, EVI2A, ARPC5, PKM, FCN1, PLIN2, MAP2K6, SS18L2, LSM6, HACD1, LGALS3, CHEK2, IGFBP5, TFPI2, BASP1, SCML1, SCG2, MAL,
HBD, LGALS2, RASSF2, NDUFB5, AFP, SCD5, S100A7, LCN2, TSPAN5, GAD1, ALAS2, MS4A3, APOBEC3B, GM2A, TCL1A, CXCL9, AHSP, SMAGP, APOBEC3G, IFI44

Down-regulated or lower (246):
KANK2, SH3BP4, PROM1, HBP1, BGN, STIP1, PGC, DLK1, ACADVL, TTN, KRT18, CDKN1B, CAV2, ABAT, SCN3A, AOX1, HIPK1, PROCR, HMG20B, PERP, CYP2A6, COBL, DIXDC1, ADRB2, FBLN5,
P2RY14, MAGEA3, WDR13, SLC1A1, RUNX1T1, HSPA9, ITGB1, SCNN1A, PBXIP1, SOSTDC1, SLC30A1, CASP10, CCN3, SUSD5, EHBP1L1, TTC39A, TSPAN8, NSDHL, MEOX1, TFPI, HIPK3, PUF60, ADGRE5, HSPA8, SPINK1,
CTSD, GUCY1A1, CPM, MAP7, AZGP1, LPIN1, GUSB, KLK5, CILP, AMIGO2, IARS2, CP, CHIC2, MACF1, STUB1, NMU, ANPEP, NOTCH2, IFT57, GNAI1, HSD17B6, SLPI, ISLR, PTP4A3, DDAH1,
NPTX2, CFB, FMO3, GAL, SLC29A1, SERPING1, PITRM1, SORBS2, PRKD2, KRT7, HECA, MGRN1, PTPRE, FRY, PSME4, ABLIM1, TGFBR2, RERE, RHOB, CLIC5, GABRE, KLHL41, NOTCH1, DMPK, PSMD2,
DAPK1, SLC46A3, WDR19, HOPX, ERBB3, POR, STK26, GLS, FIS1, AMACR, TPPP3, MEOX2, MET, BCAM, CCN2, ZBTB18, SDHA, AHNAK2, SEL1L3, OSMR, DSG1, PAFAH1B1, PDE2A, HIP1, HEBP2,
TACC2, LRIG1, TMSB15A, CCT3, SPON1, IDE, TGM2, NQO2, KCNS3, EPHB6, KLHDC10, PAEP, SCGB1D2, TSC22D1, DHCR24, TRIM37, OSBPL3, RTN4, EFNA1, GLB1L2, P3H2, DNAJA3, NOTCH2NLA, MAPKAPK2, THBS4,
MGP, PELI1, ASS1, CHRDL1, C4BPA, OGT, SPINK2, MN1, EGFL7, SCGB2A1, RABAC1, NKX2-1, TNS3, HSD17B11, COL4A2, SP3, MICU2, MCOLN1, TOM1L1, PDE4DIP, DSC1, KIF20A, IRAK1, RAB11FIP2, PLSCR4,
STEAP3, MICAL2, TOX3, HEATR1, PXDN, ADCY9, EDRF1, FBXO11, RNF103, SLC25A14, PPL, RELB, GCC2, MRTFB, TM4SF1, LIMCH1, HGF, MAP9, MGLL, PWP1, CFH, ACSL1, PLAAT3, ADGRG6, DSP,
EXT1, LRP12, PDZK1IP1, TARP, VNN1, PDGFC, BCAP31, SLC39A6, SLC34A2, C1R, SLIT2, PON3, CCDC86, MSLN, USP9X, ESYT1, ST6GAL1, POLRMT, ATP2A3, SYBU, NYNRIN, LZTFL1, PRR5, NDFIP1, PNMA8A,
ITPR3, LPCAT1, C1S, IMPA2, IL13RA2, CTBP1, ATP2B1, AKAP9, MYO5C, HMGCS1, CAND2, LTBP3, ASCL1, RAPGEF2, TNNT1, UQCRFS1, PSIP1, MAGEA6, DPYSL3, ME3, PRUNE2

Gene list: Pimobendan
